# DYRK3 knockdown 96h HEPG2

Organism: Homo sapiens
Source: Enrichr library L1000 Kinase and GPCR Perturbations
Set type: genes differentially expressed after knockdown, knockout, mutation or overexpression of the named gene
Resource: https://clue.io/

Up-regulated or higher (300):
SEC14L3, NEUROG3, SLC12A3, GSG1, PDX1, ZNF749, NAB2, CHRNB4, NFRKB, SPATA1, LCMT2, ACHE, IGLV6-57, PKNOX1, TLX2, EWSR1, ESRRB, GPR25, ADRB1, GNGT1, CYLC2, PRKAB2, TECTA, ZBTB7C, SMG7-AS1,
GPR75, AVPR2, PRKCG, FBXO24, MAU2, IZUMO4, KHDC4, LOC100130331, NOP14-AS1, LDHAL6B, NRG2, AGAP2, TBX2, NPAT, SAFB, MC3R, SPAM1, HEXA-AS1, MUSK, KDM4D, DLGAP1, H2BC3, DDR1-DT, KDM5A, TONSL,
VPS37C, MTNAP1, AGGF1, HCN4, NEK1, POU3F4, QRICH1, PSORS1C1, RBM12B-AS1, CAPN11, RASSF8, MMP1, RBMXL2, SRRT, HYDIN, LFNG, GTF2A1, CROCCP3, FZD8, HCG4B, CCAR2, ZIC4, ODF1, ACRV1, ADCY10,
PKD2L2, TIMM8A, PDE3A, ADAM3A, PAOX, STK4, AFF4, HOXA2, LZTS1, AFG2B, CCL24, BTG4, SLC33A1, GRK1, ATXN3, STXBP6, PPP4R2, POLR2A, H2AC15, TTTY2, HOXD12, RUNX2, TNP2, ZNF224, FAM224A,
UBQLN3, BTBD7, CYSLTR1, HTR7P1, LOC400084, IMPG1, ATP2B3, STAM2, DNAJC28, EPB41L4A-DT, PDHA2, CCDC40, SMG7, GRIK1, CCDC134, NTN3, PGK2, LOC51145, CDK5R1, ZNF586, L3MBTL1, TSKS, LILRP2, LMTK2, GSTT4,
HS3ST3B1, BCL2L11, BRDT, DCAF13, CEP152, C5AR2, DCAKD, GABRG3, POU4F2, ZNF155, NR4A1, SART3, OPN1SW, MC2R, ENOX2, PIK3C2G, USP36, LBX1, TBX1, MIP, FOXD2, NECTIN1, ACTR5, RAD52, RGS14,
VSX1, OTUD7B, MAML1, PRM2, EYA4, HS6ST1, FRMPD1, DLX6, FNDC11, OSBPL7, LOC647070, ARHGDIG, AZGP1P1, IMPG2, ADGRB2, TULP2, LOC220077, CDKL5, DBF4B, TEX13A, H2BC14, BPNT1, EEA1, ATXN3L, EDRF1,
GRIP1, DYRK1A, DGKB, SS18, GALR2, H3C11, HSPA1L, LGALS13, UBE3A, IFNA6, GPATCH2L, TAF7L, MAK, TSSK1B, DNAH9, DNAI2, ZNF770, HES2, HOXA6, CLCN4, H1-1, TAF1, NPY2R, PPP1R2C, RHO,
CNGB1, RBBP9, RFXAP, ANKS1B, FETUB, PSMC3IP, MBD1, RPGRIP1, EPCIP, KCNIP1, SP2, MYH15, SPACA1, GMEB1, GRM1, FAM204A, GPR37L1, RBM12, TSGA10, SOX14, VN1R1, OR7E19P, LOC100287483, UBXN1, ZNF79,
ZSCAN12, FGF22, SPATA31C2, PRM1, CFAP46, PCDHB1, H4C2, EPHA5, CSNK1G1, IL23A, LOC100130741, SZT2, DELEC1, SMUG1, LOC100129648, NR2C2, AFDN, LOC100507164, ZNF442, LRIT1, GRK4, PRKN, FN3K, CCDC181, ZNF235,
TTC12, WRNIP1, ZNF132, YJU2B, OR7C1, TRIP11, MBL1P, EPPIN, CSNK1D, SNRNP35, FSCN2, SLC25A44, TREH, FLJ13224, LINC00115, PHF3, ZCCHC14, PCDHGC3, PCDHGA11, IRGC, LPAL2, MKRN7P, PTPN21, FCGR1A, BRAP,
PRDM16, LOC646934, STMN3, BRD8, CEP112, NYX, SOX30, GDF15, ANKRD55, LYZL6, HERC3, RNF32, ARK2N, GNL3LP1, PRPS1L1, H4C13, EXOSC1, ZNF614, GLP2R, ZNF34, SYT5, ZPR1P1, H2AC4, CNOT4, NEUROG2

Down-regulated or lower (300):
ABCB8, ABI2, ACTR1B, AFF2, ALKBH4, ALS2CL, ALX3, ANAPC1, ANAPC13, ANGEL1, ANKRD40, ANXA2, ANXA4, ANXA7, APBB1, APOL2, APOL6, ARAP1, ARHGAP1, ARHGEF1, ARHGEF10L, ARHGEF11, ARHGEF15, ARHGEF17, ARRB1,
ASIC4, ATOSB, ATP5F1C, ATP6V1D, B3GNT4, B4GALT2, BID, BLVRA, BMP1, BUB1, C13ORF41, C16orf95, CAMK2G, CAPZA2, CAV3, CCDC82, CCDC87, CCN2, CD320, CD84, CDKAL1, CDS2, CEBPB, CELF3, CHIA,
CINP, CLSTN3, CNDP2, COLGALT1, COPB2, CTDSPL, CTIF, DAB1, DARS2, DKFZP434A062, DMAC2, DNAJB12, DPYSL2, DRICH1, EGFL7, ENG, ENTREP3, EPHA1, EPHB4, ESRRA, EXOC6B, EXTL1, FAM110D, FAM120A, FGF16,
FGF23, FLJ11710, FLJ20712, FN1, FRMD8, FUT9, FZD9, GABRR2, GALR3, GCNT4, GDF11, GFOD2, GFRA3, GH2, GIPR, GPR31, GPRIN2, GRIP2, GSK3A, GUCA1B, HDGF, HEATR1, HECW1, HFE, HGH1,
HLA-DOA, HTR6, HTT, ICMT, IDI2-AS1, IFNA7, IL17RC, IMPDH1, IPO7, ITGB5, ITSN1, JAK3, JTB, KCNA3, KCNC4, KIFC3, KLRG1, KREMEN2, KRT32, KRT35, KRT36, KRTAP5-8, KRTAP5-9, KSR1, LCT,
LHB, LIG3, LIMK1, LINC01963, LOC100131532, LOC729164, LOC79015, LOC79999, LRRC61, LRRN2, MADCAM1, MADD, MAP2K2, MAP2K5, MAS1, MCPH1, MDN1, MRC2, MTHFS, MTMR8, MTNR1B, MUC8, MYCN, MYO19, MYO1C,
MYOZ3, NAGLU, NDST1, NDUFAF5, NEDD4, NENF, NIN, NIPSNAP1, NLE1, NME1, NOP56, NOS1, NPDC1, NR2F6, NRL, NT5M, NUP188, OBP2A, OCLM, ODAD2, OPRD1, OR11A1, OR2F1, OR6A2, OR7A17,
OR7C2, OSBPL10, PADI1, PAX7, PCDHA9, PCNA, PDE6G, PDS5A, PDZD7, PFN1, PGAM1, PHB1, PHKB, PHLDB1, PIGO, PIK3R2, PITX3, PLCB2, PLEKHG6, PLIN2, PLOD3, POLDIP2, POLR2D, POLR2L, PPARG,
PPIB, PPIP5K2, PPP1R12B, PPP2R5A, PRAMEF12, PRDM11, PRORP, PTGDR, PTGER3, PTPRB, PTPRJ, PWP1, R3HDM1, RASSF7, RBP3, RCE1, RECQL4, RHOT1, RIF1, RITA1, RNPEP, ROBO4, RPAP1, RPL15, RPL23AP32,
RPL24, RPL39, RPL7A, RPL9, RPLP0, RPLP1, RPLP2, RPS10, RPS15, RPS16, RPS18, RPS23, RPS29, RPS3A, RPS6, RPSA, SARDH, SCLY, SCN4A, SERPINB1, SF3B3, SGCD, SIGLEC8, SIRT6, SKIC8,
SLC16A5, SLC19A1, SLC19A4P, SLC25A6, SLC35B1, SLC49A3, SLC4A2, SLC5A5, SLC66A3, SLC7A4, SMARCD1, SMG6, SMYD5, SNED1, SNTB1, SPTBN1, ST3GAL2, STAT3, STX17, SYDE1, SYT13, SYT2, TAOK2, TBC1D1, TIMELESS,
TMEM121, TMEM160, TNS2, TNXB, TOMM22, TOP3A, TRAP1, TRIM14, TRPC1, TXNL4A, UBE2D4, UBOX5, UCN, ULK4, VAT1, VDAC2, VPS54, VPS8, XKR8, ZBTB7B, ZMYM4, ZNF467, ZNF710, ZNF76, ZNRF4
